Organism: Homo sapiens
Source: CM4AI KOLF21J CRISPRi Gene Perturbation Atlas, Harmonizome

Up-regulated genes (223):
PCDHA7, AICDA, VPS41, IL6, RCOR1, FUBP3, HLA-DOB, NHERF2, PPP1R27, MYOG, ROPN1L, BBS5, GOLGA8H, TUBAL3, OOSP1, STARD6, VPREB3, ZGLP1, ABO, SDSL, FERMT1, LDLRAD2, TPPP, CARNS1, PLIN3,
TLR8, AREG, GLMN, PCDHGA1, CHRM1, LCN10, TLX2, CHRNA10, H1-6, TPSD1, RASA4B, NIPAL4, TMCC1, GALR3, C5orf24, SAMD11, LRRC61, HMBOX1, CA7, SYT15, CIDEA, TMEM86A, ZNF16, HSPBP1, SLC38A8,
PIWIL3, GBX1, OR6A2, ATF7IP2, DQX1, SMPD1, C8A, POTEJ, SLC16A11, SLC31A2, MAGEA2, ERCC4, FETUB, OR1C1, SLC36A3, OR10A2, TMEM236, GCGR, MINDY4B, PODN, ETS1, RNASE9, P2RX1, ATP13A5, THPO,
LYPLA1, SMKR1, LKAAEAR1, MYH15, NXPH4, NOTCH4, RAMACL, TBX3, ICAM4, SELPLG, SCN5A, ZNF132, UPK3B, KHDC3L, ZPBP, SCRT2, ASB9, KCNK15, PLAAT2, PKHD1L1, KCNK3, LTB, FAM228A, ZNF555, CPA5,
OR2B6, GRP, NTN5, CLEC9A, SLITRK6, IRF2, PRDM1, PATE4, MYOCOS, ZNF670, STARD7, SLC16A8, AQP7, S100A2, WFDC11, SLC26A7, ZFAND5, ZC3H12D, TTLL2, PCDHGA3, DNAAF6, BTC, GLIPR1L2, WDR88, NXPE1,
FUT6, RSPO1, SERINC3, SH3RF1, NR2F2, TLCD2, ZFP36L1, HTD2, PLD4, NAPSA, ZNF804B, PRG4, MYBPC3, DOK2, GOLGA8R, RFPL2, HORMAD2, ECPAS, GALNT15, HES3, CFHR3, SULT6B1, FAM81B, TLR7, ANKRD53,
TMEM229A, EPOP, ASB15, TBPL2, GJD3, SLC28A1, POM121L2, SAP25, KCNS2, EAF2, H2BC21, FAM186A, EXD1, ZNF593OS, MUC16, RASL11A, SOX30, BIRC3, GBA3, SGCG, CENPO, NIBAN3, MED30, GSTT2B, IMPG1,
TRIM74, NR0B1, CAPN14, MFSD6L, ITGAL, GATA4, CRHBP, KLF17, CYP3A43, GDI1, ZNF813, CSMD3, C6orf118, GLYATL1B, PCK1, SPATS1, LY6L, RBM44, NUDT7, CCDC17, POPDC2, BPIFB1, LDB3, CFAP54, MAEL,
SPRR2F, CDC42BPA, GPR26, CYP51A1, CD177, TRIM17, BMP5, BHMT2, SLC4A9, ADAMTS9, PAFAH1B1, ADAM8, CASP5, GBP6, PYROXD1, HRG, ARMC12, ART1, ARID5B, CACNA1S, RTN4RL1, ADTRP, UCN

Silenced gene: AGFG2
